norethisterone-7414
Homo sapiens, Enrichr library Old CMAP

Set type: genes differentially expressed after treatment with a drug or compound
Resource: http://www.broadinstitute.org/cmap/

Up-regulated or higher (100):
SMARCD3, COQ7, SFXN3, TAF1C, RASAL1, ARAP1, CLTA, POLH, SPACA9, SARM1, IRF2BP1, ASPHD1, SLC7A8, ORC5, PIM1, ADARB1, N4BP1, SETD4, MAPKBP1, LAMA3, IL4R, CAMK1, CNGB3, NAV2, DST,
SLC24A3, KDM4B, C8ORF60, KCTD17, NMT1, CLDN15, ATP7A, SLC1A7, ITGA3, SPRY2, ARID1A, CYP2A6, JAK2, POLL, INSR, ITGB3, SLC35C1, RIPOR1, KCNJ15, PACS1, RABGAP1, MTHFR, PHLDB1, FMOD, PML,
KRIT1, SERPINE2, NF1, SYBU, GLS, PLCB1, S100A8, WIPI2, XDH, ARHGEF10, TTBK2, CAPG, LEPROT, GOSR2, ZNF34, YY1, SH3BP2, TMEM63A, ELAVL4, MEOX1, LUZP1, MOCS1, OSGIN1, A4GALT, VDR,
MYBL1, FLCN, MAF, PLEKHF1, NBL1, ZNF350, BTRC, FAM169A, SFI1, INO80D, RGL1, INPP4A, FADS2, MAPK12, FSTL3, PKNOX2, OVGP1, BAIAP2, IKBKE, ZNF573, SLC26A2, PRMT2, PRR4, EXD3, CBX7

Down-regulated or lower (100):
ZNF254, PLAC8, BAHD1, TSC22D4, KCTD20, TSPAN1, LOC728498, LOC642236, CISH, LOC100288007, ABCA11P, HIRA, ARL15, RECQL4, GPRC5C, AEN, DEAF1, CEBPA, GTF2I, SMG9, LINC00115, ZNF480, ERN2, PIGL, TNFSF13,
ARHGEF16, DSCAM, STAG3L4, ABLIM3, TPST1, OR7E47P, ABHD14A, NMU, SYNGR3, HP1BP3, SOX12, CPTP, NFKBIE, VPS33A, TMUB2, PEX26, PTPN13, EIF5A2, NEAT1, ZFAND3, XYLT2, MAP3K2, DRAP1, LOC100288640, SNIP1,
BCL9, ZC3H12A, MUM1, DDX31, C10orf88, RPAP1, ZBED1, YAP1, TRIM5, CFD, OSMR, RASA2, TMEM183A, LYPD1, ATAD5, ZNF219, TNRC6B, GTPBP2, FOXRED2, ZBTB25, NRSN2, STARD13, VASH2, ALDH1A3, B4GALT2,
ATF7IP2, ARHGEF5, CUEDC1, ACVR2B, GATB, CARS2, QTRT1, TRMU, PSKH1, C17orf75, DNAL4, RLF, ZDHHC24, SLC6A14, TXNL4B, IREB2, PGPEP1, RIPK1, EFNA1, PALS2, OGFRL1, PXN, ELOVL4, GCC2, KCNJ3
